# RENBP

Organism: Homo sapiens
Source: Harmonizome dataset LINCS L1000 CMAP CRISPR Knockout Consensus Signatures
Set type: gene perturbation
Association: gene-gene associations by differential expression of gene A following perturbation of gene B
Measurement: gene expression by L1000 assay

renin binding protein. The gene product inhibits renin activity by forming a dimer with renin, a complex known as high molecular weight renin. The encoded protein contains a leucine zipper domain, which is essential for its dimerization with renin. The gene product can catalyze the interconversion of N-acetylglucosamine to N-acetylmannosamine, indicating that it is a GlcNAc 2-epimerase. Transcript variants utilizing alternative promoters have been described in the literature. [provided by RefSeq, Jul 2008] (NCBI Entrez Gene Database, 5973)

Increased expression (250):
MEF2C, SCGB2A1, XIC, EMX2, MSLN, AQP3, PLN, TYRP1, RPL36, PODXL, PAPSS2, DEFB1, PRUNE2, DES, DACH1, LAMP5, SRGN, CHP1, HOXC6, WASHC4, GULP1, SLC47A1, CLIC5, ASRGL1, ATP5MC2,
SMC1A, DEGS1, KLK11, TPPP3, ECM1, PHTF2, CD320, ADI1, TMX4, PDGFRA, GNAS, DIPK1A, WWTR1, SLC44A4, FLNA, ZSCAN31, PLA1A, TSPAN12, PDZRN3, NR2F2, SPINK1, S100A7, IFI27, AOPEP, GRAMD1C,
TBX2, GUSBP3, RGS1, LSM5, AHNAK2, PLEKHA5, ADGRF5, ESR1, REEP1, BCHE, TACC2, DDX11, PLIN3, TUBA1A, MOXD1, NVL, FAM149A, QPCT, IMPDH2, APRT, SLC3A1, TRIM28, MYH11, CDC42EP3, LYPD1,
RHCG, ASB9, H2AZ2, SUCLG2, TNNC1, MLF1, POLE2, CXCL14, NUTF2, TMEM255A, KLK6, PBLD, ATP8B1, IGFBP2, ATP5F1E, DCHS1, PALMD, SRPX, ACSL5, MAP7, MNAT1, GRB14, PRR7, FLRT3, MGLL,
SFRP4, MUC16, AHCY, PLK1, LDB3, C7, PRG2, C2CD5, METRN, MECOM, SCAND1, ADGRG6, LRIG1, ATP2B1, CALD1, DKK1, WNT4, COL4A3, PLAT, CCNF, UGT2B17, ZNF652, RAMP1, RGS4, IDH2,
SLURP1, EEF1D, ARL5A, F2R, HTR2B, NELL1, CYP4B1, OXA1L, MCAM, NDUFB1, HOPX, BRINP3, DYNLL1, TPM2, PABPC4, PCYOX1L, ARID4A, MYH10, BIN1, RPN2, FOLR1, MITF, ENO3, CXADR, TLCD3A,
SIK1, CIT, MOAP1, TACC1, CLEC11A, KLK7, SLC25A5, INAVA, ACAT2, MYO6, EML1, ATP5MJ, CCDC198, MEIS1, CNIH3, ETS2, CEP350, PAMR1, FILIP1L, CTBP2, SOX17, POLR2I, EPRS1, LOC283683, PTPN13,
HNRNPA3, CAPN3, PRKCA, SCNN1B, KLHL23, POMZP3, KLK8, IARS2, SLC1A1, RUFY3, ITGA4, GYG1, PDLIM3, SMTN, QSOX1, NUAK1, NPTX2, ANK3, EDF1, CD200, MAGT1, LRRC17, IMPA2, ZNF185, ARHGAP29,
DGKZ, QPRT, NSG1, HAL, AKR7A2, VARS1, SOSTDC1, ZBBX, FGFR1, DSC1, TMOD1, SHCBP1, FJX1, CEBPA, EPHB3, ATP8A1, LGALS13, BRD2, KLHL27, ADISSP, PLLP, CYP51A1, NDUFA7, PTCH1, ATP1B3,
CLDN10, ETV4, SPATS2, SYNE1, KRT2, NR1D2, MYL11, CRYM, ACTA2, SLIRP, BOP1, DERA, SLC26A2, THOC2, ATP5F1D, ZDHHC11, ASF1A, TNNI1, ODC1, MAP2K2, MMRN1, ATF5, CENPBD2P, STAG3, PGLS

Decreased expression (250):
SELENOP, IGFBP5, KRT19, GLUL, CAMK2N1, ASS1, MT1X, CXCL8, G0S2, TMEM176B, CXCL10, GBP2, CXCL13, SLC39A14, PRF1, RPS4Y1, C1QA, GZMB, SIRT3, SLC1A3, IL32, SORD, CADM1, TMT1A, AZGP1,
PIP, VEGFA, CP, IL6, DHDDS, C1QB, CCL4, IKZF1, AQP1, SERPING1, AKR1C3, PTGS2, SELENBP1, BEX1, AIM2, CD163, XCL1, CX3CR1, GZMA, SERPINA1, CD14, MT1E, FRS2, CYP26B1, COL11A1,
NTRK2, ADM, STC2, CCNB1, CXCL9, MXRA5, LTF, ANOS1, GZMH, IL2RB, CD8A, MAFB, F13A1, KDM5D, EIF5A, FCER1G, TPBG, KRT7, GNLY, TMEM135, TGIF1, MT1F, PIM1, CASP10, CXCL11,
HACD3, ABAT, SSX1, TNFAIP6, CD9, HK2, CCL8, BIRC3, POLR2D, UAP1, EIF1AY, INHBA, MT1G, SOD2, F3, CLDN7, ALOX5, CLEC2B, TNC, CASP1, MXI1, TLR2, VSIG4, MNDA, TIMP3,
LAMB3, ACKR3, SLC2A10, NDFIP1, BPGM, IL10RA, IDO1, MMP9, MRPS30, CRABP1, PLAU, PXDN, RELB, CXCR4, GZMK, ITK, HSPA6, TRAPPC3, NIT1, INHBB, TBX3, CPE, MT2A, MKNK1, NTS,
H2AC6, TNFAIP2, LCK, HILPDA, KRT17, SLC16A1, NAMPT, KLRK1, VTCN1, GCLC, SIRPA, HMGCS1, SAT1, PSTPIP2, ABHD6, LGALS8, AKR1C2, BMP2, MT1H, MT1HL1, SV2B, AKR1C1, ALG8, NELL2, CTSZ,
TMEM176A, APOBEC3G, DNAJA3, IGFBP4, SLC2A3, TYMP, CACNA1A, CD44, ETHE1, PLVAP, MGST3, GBP1, CD55, PGGHG, COL1A2, CKS1B, CHI3L2, TGFBR3, TCAF1, PANX1, DHRS9, YAP1, S100A9, EMP1, MEN1,
CRTAM, PPFIA1, VSNL1, STAB1, CD247, MMD, NKG7, NEAT1, ANGPTL2, TUT7, NIBAN1, LYZ, OLFML2B, KRT18, GRK5, GCH1, TNFSF10, MAPK13, ZNF395, ARPP19, CPD, ASNS, AUH, GJA1, PCK2,
KIF1B, ZHX2, EEF1AKMT3, RBM34, NFKBIE, ITGAM, ZBED2, FPR1, KRT81, SLC24A3, CFB, DHRS2, GPC3, CHGB, CD3D, YWHAH, CD40, PLIN2, ATP6V1B2, PF4, PPBP, DEPP1, MMP2, MAP3K8, IGSF1,
ABCC1, IL15RA, RGS16, TAF9, PTHLH, SLC2A5, AAMDC, TSPAN13, CTSB, ALAS1, CAV1, PRR5, SERPINF1, A2M, CYBB, SNX7, CLU, PLAUR, SDC4, SUSD6, ANXA2P2, C3AR1, DUSP5, MFAP4, SLAMF7

Link: https://ncbi.nlm.nih.gov/gene/5973
